Gene list: A549 ALTRETAMINE 100NM 24H
Species: Homo sapiens
Database: Enrichr library Sciplex Drug Perturbation Signatures 2025
Set type: genes differentially expressed after treatment with a drug or compound
Resource: https://jaspar.elixir.no/

Up-regulated or higher (499):
AADAC, ABCB8, ABCC1, ABCC2, ABHD3, ABL1, ACTN4, ADAM10, ADAR, AFDN, AFF4, AFG2A, AFTPH, AGO2, AHNAK2, AKR1B10, AKR1C1, AKR1C2, AKR1C3, ALDH1A1, ALDH7A1, AMBRA1, ANAPC11, ANAPC16, ANKH,
ANKRD26, ANXA1, ANXA2, ANXA4, AP2S1, AP4E1, APPBP2, ARHGAP18, ARHGDIA, ARID1A, ARID1B, ARID4B, ARL3, ARMC8, ARMH3, ARPC2, ASAP1, ASH1L, ASXL2, ATAD2, ATAD5, ATE1, ATG10, ATP1B1, ATP6AP2,
ATP6V1A, ATRAID, ATXN10, AUP1, B4GALT6, BAZ1B, BHLHE40, BIRC5, BMPR1A, BPTF, BRCA1, BSG, BZW2, C1QBP, C5, CACNB4, CADM2, CALR, CAMK2N1, CAND1, CAP1, CARS1, CASK, CCAR1, CCDC125,
CCDC142, CCNJL, CCSER2, CCT2, CCT3, CD151, CDC27, CDK5RAP2, CDK6, CDYL, CEMIP2, CENPE, CEP112, CEP20, CES2, CFAP44, CGGBP1, CHD6, CHPT1, CLTC, CMIP, CMTM6, CNNM1, CNNM2, CNOT1,
COL5A2, COMMD2, COPS3, COX10, CPLX2, CRADD, CREB1, CREBBP, CSNK1A1, CSNK1G3, CST3, CTBP2, CTDSPL, CTNNA1, CTSD, CTSS, CUL4B, CUX1, CYB561, CYB5B, CYP24A1, CYRIB, DDOST, DDX1, DENND1A,
DGAT1, DHCR7, DHDDS, DHX34, DIAPH2, DIS3L2, DNAJC2, DNAJC24, DNM1, DNM2, DOCK1, DOCK10, DPY30, DST, DYNLRB1, E2F2, ECT2, EIF2AK1, EIF4H, EIF5AL1, ELL2, ELMOD3, ENO1, EPAS1, EPS8,
ERBIN, ERC1, EREG, ETV6, EXOC4, EXOSC1, FAABTP, FADS2, FAM120A, FAM168A, FAM20B, FARS2, FBL, FBRSL1, FBXL17, FBXO36, FGD1, FGFR1, FKBP3, FLNA, FMN1, FOXJ3, FTH1, FTL, G3BP1,
GABRB3, GAPDH, GATAD2B, GBA2, GCLM, GDA, GDE1, GIGYF2, GNAQ, GNAS, GNB1, GPBP1L1, GPR135, GPX2, GRB2, H1-3, H4C3, HACD3, HADHA, HCFC1, HDAC1, HECTD4, HERC4, HMGB1, HMMR,
HNRNPD, HNRNPH1, HOOK2, HS2ST1, HSP90AB1, HTATSF1, IDH1, IGF1R, IGF2BP1, ILRUN, INTS8, INVS, IPO9, ISG20L2, ITCH, ITPK1, JADE3, KAT6A, KATNBL1, KATNIP, KDELR1, KDM2A, KDM6A, KHSRP, KIAA0586,
KIF13B, KIF14, KIF23, KIF2A, KIF3C, KRT18, KRT8, KSR1, KYNU, LARP1, LDHA, LITAF, LOC112694756, LPP, LRP8, MACROD1, MAGT1, MAML3, MAP1B, MAP2K2, MAP2K4, MAP4, MAP4K3, MASTL, MCPH1,
MED13, MED27, MINK1, MKI67, MKNK2, MLEC, MNAT1, MON2, MPRIP, MRPL13, MRPL19, MRPL3, MRPS23, MRPS34, MRTFA, MSI2, MSN, MTHFD2L, MTUS1, MUSK, MYCBP2, MYO1E, MYO9B, MZT2B, NAA50,
NCAPD2, NDUFA10, NDUFS1, NDUFS8, NEBL, NEDD9, NEO1, NFIA, NINL, NKAIN3, NME1, NONO, NOP56, NPEPPS, NPLOC4, NQO1, NR6A1, NRDC, NRIP1, NSD2, NSF, NSMCE4A, NTS, NUDT5, NUMB,
NUP160, OGDH, OSBPL11, OSGIN2, OTUD5, OXNAD1, PABPC1, PAFAH1B1, PALLD, PARK7, PARP1, PBX1, PCM1, PCMT1, PCNX2, PDE3A, PDE7B, PDIA6, PDS5A, PDZD8, PERP, PEX14, PFN1, PHF12, PHGDH,
PIGT, PIK3C2B, PIP4K2A, PITPNA, PITPNM2, PKM, PLA2G4A, PLXND1, PNISR, POC1B, POLR1B, PPIB, PPP1R12A, PPP3CA, PPP3CC, PRDX1, PRDX5, PRKAR2A, PRKCI, PRKDC, PROC, PRPF19, PRPF4, PRPF40A, PSMA1,
PSMA7, PSMD8, PTBP2, PTGES2, PTGR1, PTGS2, PTP4A1, PTPRJ, PUM2, PYGB, QTMAN, RAB10, RABL6, RAD54L, RAPGEF2, RAPH1, RBBP6, RBFOX3, RBL1, RBM41, RBM47, RERE, RFX7, RHBDD3, RHOA,
RIPK2, RNFT2, RPL23A, RPL39, RPRD1B, RPS2, RRP7A, RSPO3, RSRC1, S100A4, S100A6, SBNO1, SCD, SCFD2, SEC24B, SEC24C, SEMA3C, SEPTIN9, SERPINE1, SERTAD2, SETD2, SH3D19, SIK3, SIPA1L3, SKA2,
SKAP2, SLC19A1, SLC23A1, SLC25A15, SLC39A11, SLC6A4, SMAD6, SMC4, SMC6, SMCHD1, SMG6, SMYD3, SNRNP70, SNTB2, SNX1, SNX12, SNX2, SOCS6, SOS1, SOS2, SPNS1, SRBD1, SREBF1, SREBF2, SRPK1,
SRSF10, SSBP3, STAG2, STAMBP, STAT5B, STK24, STK38, SUMF2, SUPT5H, SYNCRIP, SYNE2, SYTL2, TBC1D32, TBC1D4, TBCE, TCEA1, TCF7L1, TEX264, TGFB2, TGOLN2, THADA, THSD7A, TJP3, TMEM33, TMEM65,
TMSB10, TNFAIP1, TNFRSF1A, TNPO2, TOP2B, TPI1, TTLL4, TUBA1B, TUBA1C, TUBB, TUBD1, TUT4, TXN2, TXNDC12, UBASH3B, UBE2D2, UBE2R2, UBE4B, UBR4, UBR5, UBTF, UGDH, UNC45A, UPF2, UQCRC2,
USP11, USP25, USP7, VASP, VEZT, VIM, VMP1, VPS13C, VPS35, VPS45, VPS72, WDR20, WWC1, WWOX, XIAP, XPO5, XRCC2, YARS1, YLPM1, YWHAB, ZDHHC16, ZNF224, ZNF652, ZZEF1

Down-regulated or lower (500):
SH3PXD2A, SCCPDH, CHD8, ABTB3, AVL9, RASSF3, TRIP12, AKAP10, WDR33, SQSTM1, TEX10, INO80, ZSWIM7, EFNA5, FOSL2, IQGAP1, DNAJC5, SLC4A4, LAMB1, MAPK8, LUC7L3, CRIM1, SEPTIN11, UNK, SMAD3,
PHIP, RNF19A, TNFRSF10B, BMS1, GIT2, EPRS1, FAT1, DPP8, SIK2, LRRK1, MCM9, ZDHHC14, SESTD1, TTC17, SHCBP1, BICC1, ITGB1, RPL8, USP53, RORA, PATJ, LSM14A, MBOAT7, PLAA, CLIP2,
COMT, ZCCHC7, RPS6KA3, RAPGEF1, IGSF1, SCAF11, ATG7, CHGB, CANX, ATRX, CCNT2, RANBP17, SKP1, KDM5A, TBL1XR1, TMOD3, ACACA, MGST3, NR4A1, LDLR, ABCC4, RNF121, ATP9A, STARD7, CTSB,
TRAPPC9, WWP1, ITPRIPL2, CDKL1, FLNB, RPS5, PHACTR2, KRIT1, NUFIP2, SPAG9, NRP1, TXNDC11, ZFR, PCDHB16, MAGI3, RPL23, PLXNB2, AGGF1, CCDC88A, PCDH9, AKAP9, DCAF6, IGF2BP3, NLN, MACROD2,
SEC24A, ZFAND6, WASF2, MTCL1, PELI2, PAPSS2, TNFRSF10D, PHF14, COA4, KIRREL1, PTDSS1, RTN4, PICALM, KRT7, RAB1A, DOCK4, PDLIM5, ZNRF3, PDE10A, PI4KA, TRPC4AP, MED15, AKT3, CDC42BPB, DGKG,
LDLRAD4, EAPP, TAF1, INAVA, SLC45A4, POTEF, TNS3, NCOA2, DDX56, AFF1, DLGAP4, EIF3B, LRRFIP2, USP3, MAP3K13, OTUD4, P4HB, PTAR1, LRBA, UBC, USP13, RTF2, STX18, MAP3K2, DNAJB12,
MSRA, CTTN, SCRN1, TLN2, MLLT3, LGALS12, KIF16B, BDP1, INO80D, TBC1D8, DHX30, AQR, CSNK1D, NDRG3, ZBTB20, ERN1, RBM6, FN1, GRID1, RPS4X, AP2B1, KIFC3, EZR, CORIN, CYSTM1,
RPL27, RPL6, LPGAT1, FRAS1, VPS13B, ABHD2, NCOR1, KANSL1, TMC5, CDK13, ENOSF1, SMOC1, NSMCE2, FOXK2, ADNP2, EEIG1, DNAH14, LRRFIP1, DSTN, SYAP1, MYO10, FAF1, HNRNPC, SGCD, LRMDA,
ZC3H13, GTF2I, ANTXR1, DIP2A, EIF4G3, AK1, RAB2A, MDN1, JARID2, CPLANE1, UBE2B, PM20D1, RPL18, LARP4B, XRN2, CUL3, UTRN, SNX29, OSBPL10, MYO5A, GALNT10, FOSL1, BAZ2B, SPATS2, YWHAQ,
AKAP13, RBM33, ASAP2, HECW1, ZXDC, TM4SF4, CACNA1D, TUBGCP5, JMJD1C, RTN3, FANCA, TXNRD1, MUC5B, HELZ, STX8, SLC38A2, BLTP3B, MYO1D, ARHGAP17, VSIG10, MYO6, ALDH3A1, DAPK1, TOMM20, IKBKB,
REV3L, NAA35, UGGT1, CACNA2D1, RAP1GAP2, STRN, NFX1, NCOR2, ZNF638, TRIO, BRD4, SEC14L1, NT5C2, BAIAP2L1, MCU, TNPO1, COX8A, ARFGEF1, VPS35L, NR1D2, RALY, PLBD2, RC3H1, HDAC8, PROSER3,
SLC22A3, ARHGAP26, SUCLG2, TGFBR2, DICER1, ITM2B, BTG1, IPO7, KRT81, SEL1L3, CHST11, ASCC3, ERC2, PTPRG, CNTNAP3, CSNK2A2, ITGB5, USP36, RPS19, RPL37A, GOLGA4, P3H4, UBE2E3, NPAS2, BIRC6,
TMEM44, TAF3, IL6R, DOP1B, CLU, LRIF1, TM2D1, MPP3, ADAM17, SINHCAF, LPIN2, BRAF, ERMP1, BCAS3, PRKAA1, CAB39, CMSS1, RPLP0, THSD4, TAF15, NRCAM, TCF12, SHTN1, CCM2, FCHO2,
PDGFD, NIPBL, PDE8B, ATP8B1, EIF3I, AHNAK, LYN, SLC7A1, SMIM44, SPATA7, KLHL24, PTMS, RPRD2, SETD5, CFDP1, ELOVL5, KDM2B, LIMCH1, ATAD2B, FOXP1, RPL10A, BTBD9, AKAP12, RPS14, RHOBTB1,
USP47, ITGA2, SPRED1, CALU, EIF5, ENSA, ARIH1, GCC2, KIAA1328, GPCPD1, SPRED2, MYADM, HECTD1, RPAP2, HSPD1, CD55, SSH2, EHBP1, DCAF1, PRELID2, SLC38A1, FBXO11, PTPRA, ARHGEF28, BNIP2,
XPO1, SRSF11, SP3, SIPA1L1, MON1B, SLTM, CA12, TBC1D5, ABCC3, RALGAPA2, CPPED1, RPS17, FHIT, PRPF8, CNTN1, DSPP, ZFYVE16, GLIS3, TNRC6B, SPPL3, KCNT2, CAPNS1, STXBP4, SAFB2, SLC35F3,
GGT1, SLC3A2, MLXIP, MIA2, SCAMP2, EIF3A, RPL5, SLC35D4, DNA2, KIF5B, CEP95, SND1, CENPB, TTC21B, PDE4D, ADAM9, MAP3K14, PKP4, XRCC5, RICTOR, SLC35B4, PCMTD1, SLCO3A1, ACER3, FKTN,
SRRM2, ELF3, RHPN2, HERC2, FRMD4A, TPM4, SMURF2, RNF216, TBC1D22A, FNDC3B, FAM107B, TEAD4, HGSNAT, VPS41, PGRMC2, OGA, RIOK3, APP, TGIF1, GPATCH8, BMPR1B, ST3GAL3, PAPPA, PCYOX1, ATL3,
UBXN4, SEC11A, IRS2, TANC1, OLA1, PLAUR, DIP2B, RPL15, PTK2, RPL36, ITFG2, TCERG1, RPS7, RPS20, NUDCD3, NFATC2IP, UBE2K, UBE3C, SLC25A1, RSF1, PHF3, GDI2, CMTM4, SLC7A11, KIF21A,
SNW1, IER3, CADM1, PLCH1, MTREX, ANKRD17, RPSA, SENP6, ATP2A2, TMEM41B, ARL15, COG5, TASOR2, ERRFI1, TOMM70, PUS7, SMARCC1, SPOP, CAPZB, DSG2, SERINC5, SRP72, KIAA0319L, STK39, RPS3
